Organism: Homo sapiens
Source: Harmonizome dataset CM4AI KOLF21J CRISPRi Gene Perturbation Atlas
Set type: gene perturbation
Association: gene-gene perturbation associations by differential expression of gene A following perturbation of gene B
Measurement: gene expression by RNA-seq

Increased expression (364):
CACNA1D, STK16, AP4B1, LTBP3, FAAH, TTPA, CADM3, UBALD2, CD163L1, PLEKHA2, MYOF, RET, SIRT4, PAPPA2, F8, PDE1C, PPP1R11, MROH8, EOLA1, ZNF860, CPNE7, SRC, ATP1B2, SPMIP4, CAPS2,
PCDHA4, HSPA4L, GLYATL1, DCHS1, VAMP7, GSPT1, ZBTB47, GABBR2, CHRND, ACVR1C, ECEL1, CDH6, BTN3A3, ZSCAN20, CHADL, ADCK2, MBLAC1, PNMA6A, PTGES, CYP2A13, PLIN4, CRB1, HPCAL4, LOC102723564, RAI2,
ZNF492, TINAGL1, PCDHB9, RRAD, EPB42, GJB3, HYDIN, LRRC63, BRICD5, STOML1, B3GNT8, EIF1AD, TMC8, SPAG1, ANKRD44, EXOC8, LXN, PFKFB2, GPR78, CHTF8, CCR10, HIPK4, KIF25, MEIKIN, ESRRB,
FNDC7, EML3, SLC30A3, GABRA1, ATP1A4, SWI5, WLS, D2HGDH, ABCG4, ATF5, PER2, TJP3, CA10, MROH6, GALC, SLC60A1, SEPTIN1, LINGO3, HPSE, FKBPL, PNLIPRP3, TRPC7, TNNC1, HEY1, SPRR2F,
FMO2, C20orf203, PROX1, GPR37L1, TYW1, BHLHE41, RETREG1, H2AC8, VEGFD, CATSPERQ, CIROZ, LOC107985101, IFT70A, H2BC26, H3C10, TMEM272, IHO1, H4C13, H2BC13, DEUP1, CFAP161, INSYN2A, ATOSB, TMEM268, HTR3A,
UBE2QL1, OR2A12, MTMR6, ZNF630, CALCA, AKR1D1, ZBTB16, IFIT5, CDX4, ZNF430, ELAVL3, ZNF177, KLHL34, ZNF853, CAMK1, BTN3A1, DEPDC7, SGSM1, IL7, GPSM3, HSD11B1L, FAM107A, FBXO22, LRRN4CL, CSF1,
PTK2B, LRRC73, GLIPR1L1, PRR18, ESR1, TIFA, ZNF771, AMZ2, CGREF1, SOX9, NFKB2, KISS1, DUSP26, LIME1, SEC14L6, SYNPO, F10, INSC, WNT7B, TMEM109, SLC35C1, CRHR1, APBB3, FBXO32, ANO7,
SEZ6L, VMAC, CEACAM19, GNG3, ZNF81, DOC2A, PHOSPHO1, NCR3LG1, STBD1, ACBD7, COL28A1, LIN7B, EBF2, ALDH3B1, CREG2, CTCFL, ZNF540, PLAT, DKKL1, DNAH17, DUOX1, OPRK1, DYDC2, S100Z, NLRC3,
PIK3IP1, C11orf91, ATAT1, CALCRL, SH2D4B, LRRC43, NIPAL4, SLC47A1, KLHDC9, ABCG8, SCX, ABCG2, WFDC3, ZNF628, LHFPL1, EMX1, GPR18, ISLR2, CDH26, LYPD1, FCHSD1, HIGD2A, PPP1R3C, CDPF1, CTSF,
MYO15A, PLAC1, LRRC34, ABCD1, SPTLC3, LOXHD1, ZNF653, CDC42EP5, SLC25A25, BCL6, KLHL15, PAQR9, IL17D, GGN, KLHL26, ANPEP, GFY, EFEMP1, DNAH7, RPGRIP1, MAPK8IP2, PIK3R5, MAOB, MAP6, SERPINI2,
NUTM2E, CFAP47, CARD6, RGN, ZNF599, NTSR1, ACSM6, EGR2, TMEM52, NRBP2, AP5B1, ZBED6, USP18, CD82, ADM5, SCNN1D, TNFRSF10C, PURA, MTHFSD, SLITRK3, JPH2, GLRB, LSMEM1, CNTD1, TNIK,
AAK1, LSR, PSMB1, ATP5PB, ZBED5, CADM2, ATP11C, ARHGAP21, IWS1, PCSK5, NXPH1, ZNF12, HLA-E, MPP1, CCNL2, TRPC4AP, GNL3, PHF6, KHDRBS2, TWF2, PFKFB3, PLXDC2, FLII, ATXN2L, MTHFD1,
PHF5A, SUSD1, WDR7, NECTIN1, OTUB1, TMA16, ZNF484, TASP1, ADAM23, TMC6, ZNF35, DPP8, SPATA18, CHD9, FBXO33, SYT7, DBF4B, BRAP, AOC2, SMIM15, TRAF3IP2, C10orf95, B3GLCT, H2BC17, CACNG6,
ZNF799, ADGRA2, NBPF3, APOM, MSL2, ROBO3, MOCS1, FUCA1, KDM4A, FAM20A, AASDH, NUDT6, TSKU, CRLF1, NAGA, CEACAM1, CREB3L4, CORO7, GRAP, ZNF501, KSR2, AGGF1, CEP95, FTSJ3, TEAD3,
ZIC3, ZNF214, ACY1, CNGB3, H3C7, BTN3A2, TMEM102, TRAPPC14, LLGL1, CYB5R2, LIG1, CXXC1, LPCAT1, ACAD10

Decreased expression (232):
UBE2L6, COL9A3, VAMP3, LRRC47, NIT1, MTRF1, SALL1, VEPH1, WDR45, PPL, ETV3, SH3BP2, SIK2, MRPS16, MMP24, SIRT5, HOOK1, TCF7, BTBD9, PHB2, CCDC82, MINK1, RNF180, C6orf120, ANKRD36B,
XYLT2, ARMC3, KLHDC7A, MLX, RPL34, COG7, DUSP4, TUBD1, LZTFL1, AS3MT, TRIB1, QPCTL, LOC122455342, ARHGEF40, PLPP5, ZFP41, ATOSA, INPP5A, SCCPDH, ZNF493, KCNB1, ZDHHC11, ILF2, TCF7L1, DOHH,
DNPEP, TEDC2, STC2, EMC8, LSM8, PATJ, TLK1, FBXO41, ZNF736, ELK3, RBM48, PABIR1, TMEM115, STK36, ZNF77, MAN1B1, BUB1B-PAK6, LRRC8C, SYNE1, CCKBR, ST6GALNAC4, ACTR1B, PTP4A3, TAC3, HMGA1,
TNRC6C, SMARCA2, MALL, MAL2, MEX3B, KLF10, TAF6L, CFLAR, C1QTNF4, TNFAIP1, TBC1D8B, KLF11, VCPKMT, TMEM140, ADGRB2, MRO, SLC5A8, JAG2, RHOF, MMP25, THSD7A, EVI5L, LRRC37A2, TRAIP, RUBCNL,
AK9, SLC27A2, CALB1, CLDN15, BCL2L2, C11orf65, ALDH1L2, PHLDA2, SLFNL1, MUC12, UNC5C, MELTF, MAEA, TRMT44, HACL2, MEIS2, TMEM74, NUDT4B, ZNF316, TMEM62, ZNF311, GPATCH11, PLEKHH3, CHRM2, ATP5MGL,
CYB5D1, NCAM1, UBOX5, RBM12, RABEP2, RHOBTB1, AP2B1, LRRC58, TRIP13, UGGT2, RPP40, TSPO, PATZ1, ZNF148, BRD10, TRIM46, CKB, ADCY8, ADCY5, TRIM66, WWTR1, NDN, GYS1, HSD11B2, TMEM92,
NHEJ1, EP400, SNAPC2, CCDC146, ERICH2, TFIP11, ADNP2, AMFR, VEGFB, COX15, ALPK3, ZNF254, SLC25A6, ARL16, CTPS2, VMA21, ALDH1A3, KCNJ14, SLC35E4, PKHD1, TEAD4, TRIB3, ARHGEF28, PNPLA6, SH2D3C,
TYW2, EMID1, VCF2, GPC1, RILPL2, CKAP5, TMEM50B, UBQLN1, MMUT, PLXNC1, FNDC4, ZNF526, TACR1, GPATCH1, AIFM2, CASP9, TNNT2, FAM162B, FPGT, ZBTB9, TNK1, LURAP1, UBE2K, ATP13A1, ZBTB49,
TTC21B, OLA1, STX7, TMEM14C, SEMA6B, USP48, ANK3, USP46, PERP, PPIL1, NUFIP1, LAMTOR3, TPRG1, E2F1, MIGA2, OGN, SPRYD4, TMEM200A, MAP1S, UNC119B, ZKSCAN7, CGNL1, ZNF155, NUDT7, MAIP1,
TMEM254, PRSS48, NDUFAF5, SPATC1L, TSEN34, EFCAB14, SARAF

Set: R3HDM2
R3H domain containing 2.  (NCBI Entrez Gene Database, 22864)
